Organism: Rattus norvegicus
Source: Enrichr library DrugMatrix
Set type: genes differentially expressed in rat or human cells and tissues after a compound
Resource: https://ntp.niehs.nih.gov/drugmatrix/

Up-regulated or higher (326):
Acads, Acadvl, Ackr3, Acta2, Adprhl1, Akt2, Alas1, Ankrd10, Anxa5, Aoc3, Ap2m1, Apoe, Arap1, Arf5, Arhgap21, Atf3, Atp5mc2, Atp5mf, Atp6v0e2, Bag6, Baz1b, Bola3, Bsg, Btbd10, Btg2,
Calm2, Camk1, Cav1, Cavin2, Ccdc141, Ccdc80, Ccl5, Ccn2, Ccng1, Cd36, Cd74, Cdc42ep3, Cdip1, Cdk1, Cdv3l1, Chchd3, Chrac1, Churc1, Cisd3, Ckm, Clic4, Clic5, Cltc, Cog2, Col4a5,
Col6a1, Col6a3, Cope, Coq3, Coq7, Cox17, Cox18, Cox5a, Cox6a2, Cox7b, Cox8b, Cr1l, Cs, Csrp1, Csrp3, Ctsd, Cuta, Dars1, Dazap1, Dcn, Ddit4l, Dennd5a, Depp1, Dhrs7c, Dmac1,
Dnaaf9, Dnajc15, Dnlz, Dsp, Dstn, Dusp11, Dynll1, Dyrk2, Eci3, Edf1, Egr1, Ehd1, Ehd2, Eif3h, Eif4a1, Eln, Enpep, Esam, Etfb, Ets1, Fabp4, Fam111a, Fbxw5, Fem1b, Fgf9,
Fh, Fkbp1a, Flna, Fmc1, Fos, Fth1, Furin, G0s2, Gclm, Gja1, Gnb1, Gpx3, Grn, Grpel1, Gstp1, Hadhb, Hand1, Hcfc1r1, Hdac5, Hdac7, Herpud1, Hltf, Hmg20b, Hrc, Hspa5,
Hspa8, Hspb7, Hspb8, Hspe1, Icam2, Idh3a, Idh3g, Ier2, Ifrd1, Igfbp5, Ilk, Ints13, Isyna1, Itgb1bp2, Ivd, Jun, Junb, Kcnk3, Kdelr1, Kdelr2, Khdc4, Klf4, Lamb2, Lamp1, Ldha,
Ldhal1, Ldhb, Lgals1, Lmod2, LOC100125365, LOC685548, Lrpprc, Lsp1, Ltbp4, Luc7l2, Map1a, Map3k12, Map4k2, Mavs, Mcrip2, Med25, Mfn2, Mgll, Mgp, Mif, Mims1, Mlycd, Mmp15, Mpst, Mrpl18,
Mrpl27, Mtarc2, Mtss1, Mtus1, Myadm, Mybpc3, Myh11, Myh9, Myl3, Ndel1, Ndrg4, Ndufa3, Ndufb10, Ndufb7, Ndufb8, Ndufs2, Ndufs6, Ndufv2, Nek7, Nfib, Nid2, Nme2, Nnt, Nol3, Nptn,
Nr0b2, Nudt4, Nudt7, P4hb, Park7, Pdk2, Pdlim3, Per1, Pfdn2, Pfkm, Pgam1, Pgk1, Phlda1, Phospho1, Pkp2, Plaat3, Plcg1, Plk2, Plpp7, Plxnd1, Pnrc1, Pnrc2, Polr2f, Ppif, Ppp1ca,
Ppp1cc, Ppp2ca, Ppp3r1, Prdx1, Prdx2, Prkar1a, Prodh1, Prph, Psma2, Psma4, Psmb3, Psmb7, Psmd12, Psmd2, Psme1, Pts, Pxmp4, Rab11a, Rab3a, Rack1, Raly, Retsat, Rfx7, RGD1561181, Rnasek,
Rnf139, Rnpep, Rpl12, Rpl32, Rpl35a, Rpl39, Rpl6, Rps10, Rps15, Rps17, Rps3a, Rps6, Rpsa, Rreb1, S100a4, Scn1b, Scn7a, Serpinh1, Shank3, Sik1, Slain2, Slc25a3, Slc2a4, Slc38a2, Slc4a3,
Slco2b1, Sln, Smad5, Smarcd3, Smtn, Snrpel1, Sod1, Son, Sorbs1, Sparcl1, Spop, Sptbn1, Srsf5, Stx4, Tagln, Tagln2, Tarbp2, Tfam, Tgoln2, Tie1, Timm13, Tle5, Tln1, Tmed2, Tmed9,
Tmem14c, Tmem223, Tmem256, Tmem82, Tnni3, Tns1, Tpm1, Tppp3, Trak1, Trak2, Tuba1b, Txnip, Ube2j2, Ubr5, Ucp2, Uqcrc2, Uqcrh, Urod, Vegfa, Vegfb, Vim, Ybx1, Ywhah, Zfand6, Zfp36,
Zfp36l1

Down-regulated or lower (274):
Abtb2, Acaa2, Acadm, Acta1, Actn2, Actr10, Adora3, Agrn, Aifm1, Akap17a, Akr1a1, Aldh6a1, Ankmy2, Anp32e, Ap1s2, Arf4, Arl8b, Asb8, Atp1b1, Atp5f1a, Atp5f1c, Atp5f1d, Atp5mc1, Atp5mc3, Atp5pb,
Atp5po, Atp6v1c1, Baat, Babam2, Bag2, Bag3, Banf1, Bckdhb, Btbd1, Btf3, Bzw2, C18h18orf32, C1qbp, Capn15, Card19, Cavin1, Cavin3, Ccl6, Ccnd2, Ccz1, Cd1d1, Cd48, Cd63, Cdc42, Cdk11bl1,
Chst10, Ciao2b, Cisd1, Clic2, Clpx, Clu, Coa5, Commd8, Cops4, Cops9, Cox14, Cpd, Cpne3, Cpt1b, Csde1, Cul3, Dab2ip, Ddc, Ddx6, Diaph1, Dlg1, Dnpep, Doc2g, Dot1l, Dram2,
Dusp2, Dusp7, Dynlt3, Echs1, Eef1b2, Eif3g, Eif5, Emc2, Emc6, Esd, Faap24, Fam174a, Fcf1, Fhl1, Fhl2, Fitm1, Foxa3, Fundc1, Gadd45a, Gbe1, Gfpt2, Ghdc, Glod5, Glul, Gpc1,
Gspt1, Gsta2, Hadh, Hbs1l, Hibadh, Hk1, Hmga2, Hmgn1, Hprt1, Hrg, Hspb6, Ibsp, Iftap, Igfbp6, Immt, Inhbe, Inpp5a, Irf7, Irf9, Isg20l1, Ivns1abp, Kat2b, Kcna2, Kcnt1, Kgd4,
Klhl41, Kmt2b, Lage3, Lamtor1, Ldb3, Lman1, Lmcd1, LOC494529, LOC690109, Lrrfip1, Mag, Med1, Mgat3, Micos10, Mlip, Mpc1, Mrfap1, Mrpl10, Mrpl28, Mrpl30, Mrpl41, Mrps12, Mrps16, Mrps23, Mrps30,
Mrps35, Mrps5, Mrps7, Mrps9, Mtch2, Mtx2, Nap1l4, Napa, Ndufb11, Ndufb5, Nexn, Ngdn, Nipsnap1, Nlgn2, Nptxr, Osbpl9, Pabir1, Pacc1, Pacsin2, Palm2akap2, Pcbp1, Pcca, Pcmtd2, Pcsk7, Pdk4,
Pecr, Penk, Perp, Pfdn1, Pgap6, Phb2, Pitpnb, Pkig, Pklr, Pln, Plpbp, Plpp3, Pmvk, Pnpla2, Pole4, Popdc2, Ppp1r3c, Prps1, Psma6, Ptpn11, Qki, Rab6a, Rai14, Rbbp7, Rbm18,
Rbm8a, Rbpms2, Rere, Rhot1, Rnf114, Rpl23, Rps11, Rps19, Rps20, Rps6kb1, Rrp7a, Rtl8a, S100a16, Sars1, Scn4a, Sdhb, Sdhd, Secisbp2l, Sesn1, Sf3b2, Sh3bgr, Slc25a4, Slc45a4, Smap2, Sms,
Snrnp27, Snw1, Snx3, Spink8, St3gal6, Stat3, Dst, Sypl1, Tacr1, Tardbp, Tceal8, Tcp11l2, Timm21, Timm23, Timm8a1, Tmem11, Tmem134, Tmem147, Tmem38a, Tmem50b, Tmem65, Tmem80, Tnfrsf12a, Tnfsf12, Tpm2,
Tpt1, Trim63, Trim72, Trnt1, Tsc22d4, Tsen34, Tspan3, Ttc1, Tubb4b, Txn1, Uba2, Ube2b, Ube2f, Ube2g2, Ube2z, Ubl3, Usp28, Vdac2, Vdac3, Vps51, Wdr1, Xirp1, Zeb1, Zfp330

Gene list: Diphenhydramine-10.9 mg/kg in Water-Rat-Heart-5d
